Organism: Homo sapiens
Source: Enrichr library RNAseq Automatic GEO Signatures Human
Set type: genes differentially expressed between conditions of a GEO RNA-seq study

Up-regulated or higher (250):
WDR77, PPT1, RMND5A, UPP1, PNPT1, CPEB2, HELLS, AP1S3, EEF1E1, ANKRD1, GINS1, ABHD3, ATP6V1C1, KAT7, CDC6, TACSTD2, SYNPO, SLC43A3, KRT81, GCH1, CEP78, TCP1, MRTO4, CXCL2, SEH1L,
LTAP1, LARP4, GTF2A2, RRAD, MCM3, PLEKHA7, HKDC1, SOST, PHTF2, TIPIN, RP11-298I3.5, SPINK1, FOXQ1, NOLC1, TMEM201, ESF1, PTGES, RP5-850E9.3, IRGQ, CHAF1B, PLLP, LRRC58, SLC37A2, NUDC, SLC7A2,
FARSB, TCOF1, DSCC1, CTPS1, MILR1, RPRD1B, POLD3, SLC25A25, QTRT2, INHBB, UBE2M, RFC5, WASH4P, GALE, RUMY1, ACOT7, TMEM209, CARNMT1, NQO1, TNFRSF12A, AXL, C19orf48P, IARS1, RP11-745O10.4, IRF2BP2,
PDP1, PPM1H, PTGR1, PTGS2, ASB2, ZNHIT6, MAK16, PELP1, CDC7, FHOD3, MYEOV, ZFP36L2, RASGRP3, LPCAT1, CIITA, RRM2, AURKB, WDR3, NFYC, MZT1, ALYREF, CYCS, DNA2, CITED2, PLCE1,
PIM3, ZNF703, PAICS, SYTL2, MGST1, ACSL1, MOSPD1, FTH1, CPAP, KRT80, KCP, PRMT2IP, MAL2, ST3GAL6, DADB-127H9.10, SQSTM1, SH3RF1, ALDH1B1, PLD6, RAD23A, PRIM1, SLAMF7, ZWINT, SCML2, DTL,
FFAR4, BRI3BP, SYT12, TMEM218, ELF3, RGS4, PID1, ARRB2, ACP1, SUN3, PLS1, NOX5, RIOX2, JCAD, L2HGDH, FHDC1, DNMT3B, CCNE2, S100A2, BCAS1, CXCL3, YRDC, CCT4, MRPS7, XDH,
CLSPN, ARL4D, HMGB3, CSTF3, E2F1, RAB27B, LMCD1, MCM2, HSPE1, CDC25A, TXNRD1, PSMC3IP, UBE2S, GGCT, EVI2B, C1QBP, ATP6V0D2, GCLC, AC011330.5, PGAM5, ANKRD46, MTHFD2, KYNU, MCM10, PLK2,
LACC1, GABPB2, SLC12A8, CSF3, ANXA8, RANBP1, CHAF1A, H2BC21, EIF5A2, NT5DC3, WDHD1, EAF1, APIP, EXOSC9, IER3, ATP5MC1, GFM1, RRS1, GMNN, AK5, RARG, ARL4C, TTI1, SCEL, RFC4,
TDG, PPAT, BRIX1, C6orf136, GDF15, POLR3G, POLE2, REPS2, DCK, DDX21, GNL3, RUNX2, NKIRAS1, MUC5AC, ZNF165, ALDH3A2, S100P, DNAH2, PIM2, OTUB2, MYBL1, CCDC97, TFAM, KLC2, AKR1B10,
INIP, BCCIP, CTSD, CGAS, CCT6A, PFKFB2, PDSS1, ZNF114, FKBP5, CDK5, SCNN1A, FDX1, ZMYM1, NOM1, EEPD1, LCN2, CSF2, CHORDC1, BYSL, UBIAD1, SOCS4, AMOTL2, PIWIL2, CDT1, CREB3L3

Down-regulated or lower (250):
ABCA3, ABITRAM, ABLIM3, ADAMTSL1, ADGRF5, AIDA, AKAP12, ANKRD13A, ANTXR1, ANTXR2, APCDD1L, APLP2, APP, ARHGEF40, ARLN, ARRDC3, B3GALT6, B4GAT1, BACE1, BMERB1, BNIP3L, C1orf21, C6orf47, CA9, CAPN2,
CCDC69, CCNG1, CCNG2, CCNY, CD24, CD276, CD59, CD99, CDC42EP2, CDH11, CELF2, CERCAM, CHMP3, CHPF, CHRDL1, CHRNB1, CLIC4, CLMP, CLSTN1, CNIH3, COL4A2, COL4A5, CORO7-PAM16, CREB3L1, CRIM1,
CST1, CYBRD1, DAG1, DAZAP2, DDR1, DENND5A, DIPK1A, DMBT1, DNAAF9, DNAH11, DNAJB6, DPYSL3, DYNLL2, DYNLT3, DYRK1B, EGFR, EGLN1, ERGIC1, ERRFI1, ETS1, EXT2, EXTL3, FAM222B, FAM8A1, FBN1,
FERMT1, FKBP9, FLOT2, FNDC3A, FOXN3, FSTL1, FURIN, FUT8, FYCO1, GABARAP, GALNT5, GALNT7, GAS6, GPC1, GPR161, GPRC5A, HBP1, HSP90B1, HTRA1, IGF2BP3, IGFBP3, IGFBP4, IGFBP7, ISCA1, ITGA6,
ITGB4, ITGB5, KANK2, KCTD14, KCTD2, KDM4B, KLF9, KLHL24, KRCC1, LAMB1, LAMC2, LGALS8, LIMCH1, LMBR1L, LMBRD1, LOX, LRP10, LYSMD3, MAGED1, MAGED2, MALL, MAML3, MAP1LC3B, MCAM, MDK,
MEA1, MEGF8, MFAP2, MFAP3, MGAT4B, MLEC, MLF2, MMP1, MMP14, MOB4, MRC2, MSI2, MSLN, MXD4, MXI1, MYO6, NAGLU, NDRG1, NEO1, NES, NMD3, NT5E, NUDT21, P3H1, P4HB,
PAM, PAPSS2, PBXIP1, PCDHGB1, PCDHGB2, PEG10, PFKFB4, PFKL, PGK1, PLAAT3, PLAT, PLEK2, PLOD1, PLOD2, PNMA2, PODXL, PPP3CA, PROS1, PRSS3, PTK7, PTPRU, PTTG1IP, PXDN, PXK, QSOX1,
RAB3GAP1, RAPGEF1, RCOR1, RECK, RNF149, RORA, RPS6KA2, RPS6KB1, RRAGA, RTL8B, SASH1, SATB1, SCD5, SDC3, SECISBP2L, SEMA3A, SEMA4B, SERPINE2, SERPINH1, SGSH, SLAIN2, SLC25A22, SLFN5, SLIT2, SMARCA1,
SMPD1, SREK1IP1, ST6GAL1, STC1, STRADB, SURF4, SUSD5, TCAF2, TCP11L2, TGFBR1, TGFBR2, THSD4, TIMP2, TLR2, TMBIM6, TMCO1, TMED8, TMEM132A, TMEM135, TMEM250, TMEM45A, TMEM45B, TMEM87B, TNC, TNFRSF10D,
TNFSF15, TP53INP1, TRIOBP, TTYH3, TUBB6, TWF2, UBE2V1, VANGL1, VLDLR, WIPI1, ZCCHC24, ZEB2, ZER1, ZFP36L1, ZKSCAN1, ZNF185, ZNF219, ZNF25, ZNF286A, ZNF32, ZNF395, ZNF41, ZNF432, ZNF702P, ZSWIM4

Gene set: Rna-Seq Mda-Mb-231 Sict Siaxl GSE120268 1
Study: GSE120268
